Gene list: CPC004 MCF7 6H-cycloheximide-10.0
Species: Homo sapiens
Database: Enrichr library LINCS L1000 Chem Pert
Set type: genes differentially expressed after treatment with a drug or compound
Resource: https://clue.io/

Up-regulated or higher (92):
AASS ADCYAP1 ADRA1A AMDHD2 AP2S1 APBA1 APEH ARHGAP28 ARHGEF17 ASIC2 ATOSB ATP2B1 B4GALNT1 BAG4 BAP1 BCL7C BTN2A2 C11orf71 C1orf116 CACNA1I CALM1 CALU CCDC59 CCND2 CD8B
CGGBP1 CLN8 COL2A1 COPZ2 COQ8A CXCR5 DHRS7 DSN1 DYRK2 DYSF ECH1 EI24 ELAC2 EN2 EPB41L2 ERAP1 FAM174C FGA FGF5 FGF6 FRY GALNS GAR1 GATA3 GGA2
GINS2 GNAI3 GNG5 GOSR1 GTF2E2 H2BC21 H2BC4 HERC6 HOMER2 IL16 INKA2 IQGAP1 KAT7 KHDRBS3 KLHDC8A KLHL21 LHCGR LOC100499177 NCK2 NFIB NOX4 ODR4 P4HA2 PAGR1 PEX1
PGM5 PNP PPIL2 PPP1CC PRCP PRY PTPRF RAD50 RASL12 RBM10 SHTN1 SYK SZRD1 TAF1A TMEM106C TRIM13 XPNPEP1

Down-regulated or lower (66):
- AGK (acylglycerol kinase)
- ANKMY1 (ankyrin repeat and MYND domain containing 1)
- ATF7IP (activating transcription factor 7 interacting protein)
- ATP2A3 (ATPase sarcoplasmic/endoplasmic reticulum Ca2+ transporting 3)
- ATP2C1 (ATPase secretory pathway Ca2+ transporting 1)
- ATP6V0A1 (ATPase H+ transporting V0 subunit a1)
- B4GALT7 (beta-1,4-galactosyltransferase 7)
- BCR (BCR activator of RhoGEF and GTPase)
- C3 (complement C3)
- C6orf47 (chromosome 6 open reading frame 47)
- CASP3 (caspase 3)
- CD2BP2 (CD2 cytoplasmic tail binding protein 2)
- CENPC (centromere protein C)
- CFLAR (CASP8 and FADD like apoptosis regulator)
- CIB2 (calcium and integrin binding family member 2)
- CTSD (cathepsin D)
- DCAF16 (DDB1 and CUL4 associated factor 16)
- DDX47 (DEAD-box helicase 47)
- DHRS2 (dehydrogenase/reductase 2)
- DICER1 (dicer 1, ribonuclease III)
- DIO3 (iodothyronine deiodinase 3)
- DOCK6 (dedicator of cytokinesis 6)
- DPM3 (dolichyl-phosphate mannosyltransferase subunit 3, regulatory)
- EML3 (EMAP like 3)
- FAM182B (family with sequence similarity 182 member B)
- FOXO4 (forkhead box O4)
- FRS2 (fibroblast growth factor receptor substrate 2)
- GNAI2 (G protein subunit alpha i2)
- GPX1 (glutathione peroxidase 1)
- HDLBP (high density lipoprotein binding protein)
- HFE (homeostatic iron regulator)
- HOXD10 (homeobox D10)
- HSD17B12 (hydroxysteroid 17-beta dehydrogenase 12)
- HSPH1 (heat shock protein family H (Hsp110) member 1)
- HUS1 (HUS1 checkpoint clamp component)
- IGHM (immunoglobulin heavy constant mu)
- INF2 (inverted formin 2)
- ING1 (inhibitor of growth family member 1)
- KXD1 (KxDL motif containing 1)
- MELK (maternal embryonic leucine zipper kinase)
- MNAT1 (MNAT1 component of CDK activating kinase)
- NET1 (neuroepithelial cell transforming 1)
- NOTCH1 (notch receptor 1)
- NT5DC2 (5'-nucleotidase domain containing 2)
- PAK6 (p21 (RAC1) activated kinase 6)
- PHGDH (phosphoglycerate dehydrogenase)
- PLPP1 (phospholipid phosphatase 1)
- POLR1HASP (POLR1H antisense, pseudogene)
- PRB1 (proline rich protein BstNI subfamily 1)
- PTPRJ (protein tyrosine phosphatase receptor type J)
- RFC2 (replication factor C subunit 2)
- RGS5 (regulator of G protein signaling 5)
- RNF19A (ring finger protein 19A, RBR E3 ubiquitin protein ligase)
- RPL18 (ribosomal protein L18)
- SUGCT (succinyl-CoA:glutarate-CoA transferase)
- TLR4 (toll like receptor 4)
- TMEM258 (transmembrane protein 258)
- TSEN2 (tRNA splicing endonuclease subunit 2)
- WDR26 (WD repeat domain 26)
- ZNF586 (zinc finger protein 586)
- ZNF839 (zinc finger protein 839)
- ZNF84 (zinc finger protein 84)
- ZNRF4 (zinc and ring finger 4)
- ZP2 (zona pellucida glycoprotein 2)
- ZPBP (zona pellucida binding protein)
- ZRSR2 (zinc finger CCCH-type, RNA binding motif and serine/arginine rich 2)
